Gene set: LJP007 A375 24H-tivantinib-10
Species: Homo sapiens
Database: Enrichr library LINCS L1000 Chem Pert
Set type: genes differentially expressed after treatment with a drug or compound
Resource: https://clue.io/

Up-regulated or higher (87):
H2BC12L GLUL EGR1 CRELD2 CD55 SLC1A3 GADD45A ZNF652 HMOX1 RHOB TMEM158 HSPA4L CCN1 KCNK1 FABP5 HMGCS1 KLF4 CRY1 H2BC8 CYP1A1 RAB11FIP1 IGHM BAX EZR STAR
CAPN2 GNAI1 H2BC5 SFTPC ZMAT3 KRT17 MYC MT1E MT1F SERPINA1 H2BC7 GALNT3 ADRB2 RHOBTB3 GPM6B DUSP14 ATF3 SATB2 ZW10 GAL SERPINB2 H4C8 FHL2 PMAIP1 HACD1
TCF4 KLHL21 TFF3 H1-2 HOMER1 CCND2 GCLC DUSP1 LAMC2 PHKA1 SCGB2A2 TAGLN DLX2 LTF CD9 TIPARP H2BC6 H2BC10 ACTG2 KLF10 KLF11 IER5 ARAP2 H2BC12 H2BC9
OXSR1 COCH DLK1 F3 H2AC6 PDGFC HBEGF MT1X SLC30A1 VDAC1 MICAL2 DNTTIP2

Down-regulated or lower (70):
- ACOX2 (acyl-CoA oxidase 2)
- AKR1C3 (aldo-keto reductase family 1 member C3)
- ALDH1A1 (aldehyde dehydrogenase 1 family member A1)
- ANK3 (ankyrin 3)
- ATP1A1 (ATPase Na+/K+ transporting subunit alpha 1)
- BEX3 (brain expressed X-linked 3)
- CA12 (carbonic anhydrase 12)
- CAMK2N1 (calcium/calmodulin dependent protein kinase II inhibitor 1)
- CCNF (cyclin F)
- CD74 (CD74 molecule)
- CDC25B (cell division cycle 25B)
- CDK1 (cyclin dependent kinase 1)
- CEACAM1 (CEA cell adhesion molecule 1)
- COL1A2 (collagen type I alpha 2 chain)
- COL4A1 (collagen type IV alpha 1 chain)
- CXCL12 (C-X-C motif chemokine ligand 12)
- CXCL5 (C-X-C motif chemokine ligand 5)
- CYP1B1 (cytochrome P450 family 1 subfamily B member 1)
- DAXX (death domain associated protein)
- DHRS3 (dehydrogenase/reductase 3)
- DIPK1A (divergent protein kinase domain 1A)
- DNAJB1 (DnaJ heat shock protein family (Hsp40) member B1)
- ENPEP (glutamyl aminopeptidase)
- EPB41L1 (erythrocyte membrane protein band 4.1 like 1)
- ERBB3 (erb-b2 receptor tyrosine kinase 3)
- FIS1 (fission, mitochondrial 1)
- GPX3 (glutathione peroxidase 3)
- HLA-DPA1 (major histocompatibility complex, class II, DP alpha 1)
- HLA-DRB1 (major histocompatibility complex, class II, DR beta 1)
- HMGA2 (high mobility group AT-hook 2)
- HNMT (histamine N-methyltransferase)
- HOXA5 (homeobox A5)
- HSPA1A (heat shock protein family A (Hsp70) member 1A)
- IFI44L (interferon induced protein 44 like)
- IFIT1 (interferon induced protein with tetratricopeptide repeats 1)
- KIF11 (kinesin family member 11)
- L1CAM (L1 cell adhesion molecule)
- LAPTM4B (lysosomal protein transmembrane 4 beta)
- MAL (mal, T cell differentiation protein (MAL blood group))
- MFAP5 (microfibril associated protein 5)
- MGP (matrix Gla protein)
- MLLT11 (MLLT11 transcription factor 7 cofactor)
- NISCH (nischarin)
- NRP1 (neuropilin 1)
- PACSIN3 (protein kinase C and casein kinase substrate in neurons 3)
- PBK (PDZ binding kinase)
- PGM1 (phosphoglucomutase 1)
- PLP1 (proteolipid protein 1)
- PLPP2 (phospholipid phosphatase 2)
- PPP1R3C (protein phosphatase 1 regulatory subunit 3C)
- RGS5 (regulator of G protein signaling 5)
- RNASE1 (ribonuclease A family member 1, pancreatic)
- RNASE4 (ribonuclease A family member 4)
- SLC1A1 (solute carrier family 1 member 1)
- SRGN (serglycin)
- TFAP2B (transcription factor AP-2 beta)
- TGFBR2 (transforming growth factor beta receptor 2)
- TIMP3 (TIMP metallopeptidase inhibitor 3)
- TNFAIP6 (TNF alpha induced protein 6)
- TOP2A (DNA topoisomerase II alpha)
- TP53 (tumor protein p53)
- TPD52L1 (TPD52 like 1)
- TSPAN6 (tetraspanin 6)
- UBE2A (ubiquitin conjugating enzyme E2 A)
- UBE2C (ubiquitin conjugating enzyme E2 C)
- UCHL1 (ubiquitin C-terminal hydrolase L1)
- VCAM1 (vascular cell adhesion molecule 1)
- WIPF1 (WAS/WASL interacting protein family member 1)
- WWTR1 (WW domain containing transcription regulator 1)
- ZMYND8 (zinc finger MYND-type containing 8)
